Organism: Mus musculus
Source: Enrichr library Gene Perturbations from GEO
Set type: genes differentially expressed after knockdown, knockout, mutation or overexpression of the named gene
Resource: http://www.ncbi.nlm.nih.gov/geo/

Up-regulated or higher (289):
Krt8, Kcnn4, Cxcl1, Chac1, Nme2, Anxa3, Memo1, Mybbp1a, Tpm4, BC100530, Ido1, Gsn, Clic6, Morc4, Gadd45a, Cp, Plin2, Psat1, Spint1, Cldn23, Slc45a3, Lrrc59, Krt18, Gadd45g, Hsph1,
Irs1, Slc7a1, Cldn4, Morrbid, Osbpl3, Ctdspl, Pdlim4, GM19420, Tuft1, Cct5, Mthfd2, Clic4, Lypd3, Adamts1, Cdhr1, Rnf19a, Otud1, Lgi4, Ceacam1, Armcx2, Cytip, Slc3a2, LHFP, Galnt15, Cdc42ep3,
H1f2, Fam167a, Nipal2, Padi2, Luc7l3, Atf5, Niban2, Gng12, Gpd2, Asns, Rexo2, Nop58, S100a10, Nucb2, Rpn1, Sbsn, GM3601, Ppid, Ogfrl1, Trf, Aldh1a3, Zranb2, Oxtr, Hspd1, Tmed3,
Irf2, Fabp5, Crispld2, Gpx3, Tuba1a, C3, Ldha, Clca2, Fam3c, Pgk1, Myb, Ctns, Plscr2, Dnaja1, Nme1, Mboat1, Tcp1, Tmem154, Zyx, Pdgfb, Ddit4, Zfp36, Hif1a, Fbl, S100a16,
Abcc3, Cdk5rap1, Itgb8, Dnajb1, Gar1, St14, Atf3, Cxcl15, Atp5f1b, Dmbt1, Olfm4, Pcbp1, Srsf3, Lcmt1, Hspa1a, Cldn7, Slc5a5, Xdh, Wee1, Pls3, Trib3, Hilpda, Dusp1, Pcp4, Trim16,
Serpinb5, Hspb1, Hmgcs1, Rhob, Esyt3, Cct6a, Tmem147, LOC100505173, Epgn, Sfn, Hspa5, Cyp1b1, Spink1, Gprc5a, Noct, Insig1, Basp1, Ctr9, Isyna1, Hspa1b, Actg1, Csrp1, Gars1, Bach2, Pcna,
F3, Ngf, Thbs1, Lgals7, Tubb2a, Tm4sf1, Cd14, Tnnc1, Aqp5, Zfp326, Btbd19, Lrg1, C1qbp, Egr1, Fam107b, Uchl3, BB114814, Tubb2b, Chi3l1, Tmprss11a, Ephx1, Calr, Nop56, Slc5a8, Ddx39a,
Pkp1, Znhit6, Syn2, Ccn1, Sprr1a, Dusp8, Aimp2, Cdkn1a, Zc2hc1a, Tnfaip1, Neat1, Rasd1, Atp13a3, Icam1, Tgm2, Tph1, Mafk, Fhl2, Dnmt1, Map3k1, Col6a3, Pard6b, Alpl, Fxyd6, Calm1,
Klf7, Tmbim1, Utp20, Egln3, Ywhah, Atf4, Btg2, Iars1, Arrdc4, Mogs, Dmkn, Notch1, Srm, Morf4l2, Ccn2, Ier3, S100a14, Nars1, Acot10, Hsp90b1, Csf3, Fxyd3, Acot9, Ctps1, Frmd6,
Lif, Klf6, Mars1, Sprr2a1, Nucleolin, Rbms1, Krt7, Hbegf, Anp32b, Macc1, Rhov, Map3k5, Iffo2, Edn1, Me1, Ifrd1, Cavin2, Tacstd2, Ranbp1, F2rl1, Marcksl1, Lrrc8d, Muc13, Slc7a5, Tmem86a,
GM9817, Ehd1, Rab11fip5, Padi4, Eno1, Flna, Clu, Spns2, Nfkbia, Trib1, Pxdc1, Tgfb2, Eno1b, Atp1b3, Gm7334, Rbm20, Depdc7, Gm6788, Idi1, Krt80, Bglap2, Aoc1, Dusp5, Ybx3, Lad1,
Manf, Cxcl16, Ifngr1, Xbp1, Barx2, AU018091, Tnfrsf12a, Mrps18b, Lcn2, Prps1, Ran, Fgd6, Ajuba, Plaur

Down-regulated or lower (311):
1110038B12Rik, 1200015M12Rik, 1200016E24RIK, 2210419D22Rik, 2410006H16Rik, 3930401B19Rik, 5230400M03Rik, A130040M12Rik, A130088B03Rik, Abca1, Abcg1, Abhd11os, Abhd14b, Abhd17c, Abracl, Acot1, Acot13, Acot2, Acsf2, Adam10, Adamts15, Adamts4, Adgrg6, Ago1, Agtr1a,
Alcam, Ano1, Aplp2, Apod, Aqp1, Arl6ip1, Arrdc3, Atp6v0e2, AW112010, B230337E12Rik, B2m, Bcl2a1d, Bcl2l14, Birc5, Blvrb, Bnip3l, C9orf72, Ca2, Cadps2, Capsl, Cav1, Cbr1, Ccni, Cd164l2, Cd74,
Cdc50b, Cdk1, Cdk17, Cdo1, Cemip2, Cep15, Cep20, Cfap126, Cisd3, Cited1, Cldn10, Cldn6, Clec2d, Clip4, Cmbl, Cnpy4, Col1a1, Col3a1, Col4a5, Col8a1, Cops2, Coro2a, Cox7a2l, Crabp2, Csn1s1,
Csn2, Csrnp2, Scp2, Ctnnbl1, Ctse, Cxcl17, Cyb5a, D17H6S56E-5, D3Ertd108e, Dag1, Dazap2, Ddt, Defb1, Dgat2, Dhrs3, Dnai1, Dnajc12, Dnpep, Dpt, Dtx3l, Dusp4, Dusp7, E430024C06RIK, Eci2, Eif4b,
Elapor1, Ell3, Elovl5, Fam120aos, Fam25a, Fbn2, Fcgrt, Ffar4, Fgb, Fgfr2, Fkbp9, Fnip1, Foxa1, Fxyd2, Gabrp, Galm, Gata3, Gatb, Gbp2, Gde1, Gja1, Glg1, Gli3, Glmp, Gltp,
Glycam1, Gm10401, Gm13363, GM20249, Gm5805, Gng10, Gpat3, Gpc1, Grn, Gsta4, Gstk1, Gstm2, Gstt2, Gstt3, Guk1, H2-Q6, H2-Q7, H2-T22, H2-T23, H2ac23, H2ac25, H2bc21, H3f5, Hadh, Hcfc1r1,
Hdac11, Hepacam2, Hey1, Higd2a, Hmgn2-ps1, Hp, Hpn, Iah1, Id2, Ifitm2, Iigp1, Irf2bp2, Itih2, Itpkb, Itpripl2, Jdp2, Kcnh1, Klhl42, Krt23, Laptm4a, Ldhb, Lgals1, Lmtk2, LOC100503611, LOC100505293,
Lpcat3, Lrrc40, Lsm14b, Ly6a, Ly75, Ly96, Lyz1, Lyz2, Macroh2a2, Mafb, Malat1, MARC2, Mcf2l, Mettl26, Mien1, Mims2, Msrb1, Mt2, Muc16, Nbdy, Ndufa1, Ndufa6, Ndufb10, Ndufb11, Ndufc1,
Ndufs2, Ndufv3, Nr3c2, Nrep, Nrp1, Ostm1, Mia, Pam16, Parm1, Pbxip1, Pcmtd2, Pcnp, Pcyox1, Phyh, Pik3r3, Pir, Plaat3, Plgrkt, Postn, Pptc7, Prdx2, Prdx6, Prex1, Prkaca, Prkar2b,
Prlr, Prss22, Psmb10, Psmb9, Psme2, Ptn, Pwwp3b, Ramp3, Rbms3, Rc3h1, Rdm1, Rem2, Retnla, Rida, Rmnd5a, Rnf111, Robo1, S100a13, Sbp, Scd1, Scd2, Scnn1a, Sdc2, Sdc4, Selenbp1,
Selenoh, Selenon, Sfrp2, Sh3bgrl, Sipa1l3, Slc12a2, Slc15a2, Slc25a23, Slc30a4, Slc35f3, Slc39a1, Slc44a3, Smim3, Snorc, Sorl1, Sort1, Sparc, Spib, Sppl2a, Srgn, Srp14, Stmn1, Sumf1, Tapbp, Tcea3,
Tes3-ps, Tet2, Tfap2a, Tlcd4, Tle5, Tmcc2, Tmem135, Tmem158, Tmem218, Tmem50a, Tmprss2, Tnfsf10, Tnfsf11, Trib2, Trim17, Trp53inp1, Tspan1, Tspan12, Tspan3, Tstd2, Txnip, Ube2c, Ube2g1, Ufc1, Upk2,
Upk3a, Uqcc3, Urod, Usp2, Vim, Wfdc12, Wfdc2, Wnt4, Ypel5, Zfand1, Zfas1

Gene list: Runx1 KO mouse GSE47375 sample 2899
Study: GSE47375
